Gene set: BRD-K59705555_-666_HEPG2_6.0_h_10.0_um
Species: Homo sapiens
Database: Harmonizome dataset LINCS L1000 CMAP Signatures of Differentially Expressed Genes for Small Molecules
Set type: small molecule perturbation
Association: gene-small molecule associations by differential expression of gene following small molecule perturbation
Measurement: gene expression by L1000 assay

Increased expression (105):
1060P11.3, ADAMTS1, AREG, ARL4C, ATF3, ATP1B1, AUTS2, BCL6, BHLHE40, BHLHE41, BMP2, BTG2, CCL4, CCN5, CD24, CD55, CD9, CDC42, CELF2, CHI3L1, CHIC2, CLDN4, CXCL9, DEPP1, DUSP2,
EDN1, EFEMP1, EFNB2, EGR1, EGR2, EGR3, EMP1, EZR, F11R, F2RL1, FABP7, FNDC3B, FOSB, FOSL1, FOSL2, GBP1, GCLC, GEM, GPM6B, GSTA1, HBEGF, HCAR3, HILPDA, ICAM1, ID2,
IER2, IER3, IL32, IRF1, JUNB, KCNJ2, KLF6, KRT15, KRT6B, LIF, LIMA1, MAFF, MBNL2, MCL1, MPZL2, MYC, NAMPT, NDRG1, NES, NR4A1, NR4A2, NR4A3, PDE4B, PDGFA, PHLDA1,
PHLDA2, PLBD1, PLTP, PLVAP, PPP1R15A, PTGER4, PTN, RGCC, RGS16, S100A8, SCGB2A2, SEC14L1, SERPINE1, SFRP1, SIK1, SLC2A3, SMAD3, SOX4, SOX9, SPARCL1, SPRY1, TCF4, TNFAIP6, TNFRSF12A, TRIB1,
VEGFA, VWF, WEE1, ZFP36, ZFP36L2

Decreased expression (54):
- ADCY1 (adenylate cyclase 1)
- AGTR1 (angiotensin II receptor type 1)
- ALCAM (activated leukocyte cell adhesion molecule)
- ATF5 (activating transcription factor 5)
- BASP1 (brain abundant membrane attached signal protein 1)
- BRCA1 (BRCA1 DNA repair associated)
- CDC25B (cell division cycle 25B)
- CDKN2A (cyclin dependent kinase inhibitor 2A)
- CIAPIN1 (cytokine induced apoptosis inhibitor 1)
- CPS1 (carbamoyl-phosphate synthase 1)
- CYP1B1 (cytochrome P450 family 1 subfamily B member 1)
- DNAJB1 (DnaJ heat shock protein family (Hsp40) member B1)
- DNAJC12 (DnaJ heat shock protein family (Hsp40) member C12)
- EED (embryonic ectoderm development)
- EIF2AK2 (eukaryotic translation initiation factor 2 alpha kinase 2)
- F5 (coagulation factor V)
- GNG11 (G protein subunit gamma 11)
- GPER1 (G protein-coupled estrogen receptor 1)
- H2AZ2 (H2A.Z variant histone 2)
- HELLS (helicase, lymphoid specific)
- HSPA1A (heat shock protein family A (Hsp70) member 1A)
- HSPA8 (heat shock protein family A (Hsp70) member 8)
- IFI44 (interferon induced protein 44)
- KHDC4 (KH domain containing 4, pre-mRNA splicing factor)
- KIF14 (kinesin family member 14)
- LGR5 (leucine rich repeat containing G protein-coupled receptor 5)
- LONP2 (lon peptidase 2, peroxisomal)
- MTDH (metadherin)
- NME4 (NME/NM23 nucleoside diphosphate kinase 4)
- PCGF2 (polycomb group ring finger 2)
- PCP4 (Purkinje cell protein 4)
- PCTP (phosphatidylcholine transfer protein)
- PLAC8 (placenta associated 8)
- PRAME (PRAME nuclear receptor transcriptional regulator)
- PRKCA (protein kinase C alpha)
- PTP4A2 (protein tyrosine phosphatase 4A2)
- PXMP2 (peroxisomal membrane protein 2)
- RASA4 (RAS p21 protein activator 4)
- RPS11 (ribosomal protein S11)
- SERPINA1 (serpin family A member 1)
- SKP2 (S-phase kinase associated protein 2)
- SLC30A1 (solute carrier family 30 member 1)
- SORD (sorbitol dehydrogenase)
- SRC (SRC proto-oncogene, non-receptor tyrosine kinase)
- TCN1 (transcobalamin 1)
- TGFBI (transforming growth factor beta induced)
- THAP11 (THAP domain containing 11)
- TPBG (trophoblast glycoprotein)
- TRAK2 (trafficking kinesin protein 2)
- TRAPPC3 (trafficking protein particle complex subunit 3)
- TSPYL5 (TSPY like 5)
- UNC119B (unc-119 lipid binding chaperone B)
- VCAN (versican)
- ZNF318 (zinc finger protein 318)
